Organism: Rattus norvegicus
Source: Enrichr library DrugMatrix
Set type: genes differentially expressed in rat or human cells and tissues after a compound
Resource: https://ntp.niehs.nih.gov/drugmatrix/

Up-regulated or higher (291):
Abcb10, Abcc1, Acaa2, Acsl1, Add3, Adora3, Ahdc1, Anp32a, Aoc3, Arhgef12, Arrdc2, Asb8, Atp1b1, Atp2b1, Atp5mc3, Atp6v1c1, Baat, Babam1, Bach1, Bag3, Banf1, Bcr, Bmpr2, Bpnt1, C1qb,
C1qbp, C1qc, Camk2g, Casq2, Cavin1, Cavin3, Ccdc86, Ccnd2, Ccnt2, Cd36, Cd47, Cd63, Cdc42, Cdc50a, Cdh13, Cdk19, Cebpd, Chd7, Chst10, Ciapin1, Cisd1, Cisd2, Clic2, Clp1, Clpx,
Clu, Cops4, Copz1, Cox6a2, Cpd, Cpne3, Cpt1b, Creg1, Csde1, Ctsl, Ctss, Cul5, Cyp2e1, Daam1, Dab2ip, Dapk1, Dcn, Dcxr, Ddit4l, Ddx24, Ddx6, Desi2, Dhrs7c, Dsp, Dus1l,
Echs1, Eef1b2, Egln1, Ehd4, Eif3a, Eif3g, Eif5b-ps1, Emc3, Enc1, Eps8, Fam98a, Fbxw5, Fgl2, Fkbp5, Fxyd2, Gadd45a, Galnt2, Gda, Gga3, Gldc, Glod5, Glul, Gnao1, Gpatch8, Gpcpd1,
Gpihbp1, Gsta2, Hadhb, Hao2, Hip1, Hipk2, Hmga2, Hnrnpa1, Hp, Hrc, Hrg, Hspa5, Hspb6, Htra3, Ifngr1, Igfbp3, Inhbe, Ints13, Irf2bpl, Isg20l1, Itga7, Itgb1bp2, Itm2c, Ivns1abp, Jade1,
Jam2, Kcnk3, Klf6, Klf9, Kmt5a, Larp7, Ldb3, Lgals3, Lman1, Lmcd1, Lmod2, Lrg1, Lyve1, Maf, Map3k12, Mcrip2, Mdh1, Med1, Mef2a, Mgat3, Mgp, Mpp1, Mrfap1, Mrpl18, Mrpl43,
Mrpl45, Mrps5, Msi2, Msl2, Mtdh, Mtmr9, Mxd4, Myadml2, Mylk3, Mypn, Ndufa3, Ndufaf8, Ndufb11, Nf1, Nfib, Nlgn2, Nnt, Nptxr, Oas1k, Obscn, Olig1, Optn, Osbp, Oxr1, Palm2akap2,
Pcmtd2, Pdk4, Pdlim5, Pecr, Phlda1, Pkig, Pkp2, Plac8, Plpp3, Pola2, Polr2c, Popdc2, Ppfibp1, Ppp1r18, Ppp1r3c, Ppp3ca, Ppp4r3a, Prkaa2, Psma4, Psma6, Psmd11, Psmd12, Psmd2, Psmd4, Ptp4a3,
Pts, Puf60, Pum1, Qki, Rabl6, Rai14, Ramp2, Rapgef5, Rbm25l1, Rbpms, Resf1, Retsat, RGD1561181, RGD1564906, Rgs5, Rnf166, Rock2, Rpl6, Rps10, Rps17, Rps19, Rps20, Rps8, RT1-Da, Rtl8a,
Rtn4, Rxrg, S100a9, Scn4a, Scn7a, Secisbp2l, Serping1, Sertad1, Sertad2, Sesn1, Sf3b2, Sgcb, Sh3bgr, Slc25a30, Slc25a4, Slc4a1ap, Slc4a4, Slc6a18, Slc7a9, Sod1, Spon1, Spop, Spsb1, Srrm2, Stat3,
Stk10, Stmp1, Stt3b, Sult1a1, Dst, Sumo3, Tacr1, Tcf4, Tcp1, Tcp11l2, Thada, Tmed7, Tmed9, Tmem252, Tmem256, Tnrc6a, Tns1, Tob2, Tor1aip1, Tpt1, Trim72, Tsc22d4, Tst, Ttn, Tubb4b,
Txlnb, Tyrobp, Ube2b, Ube2r2, Use1, Usp2, Usp7, Utp3, Vps51, Wbp1l, Wdr37, Xirp1, Ybx1, Zbtb7a, Zdhhc20, Zfhx4

Down-regulated or lower (309):
Acadl, Acadm, Acads, Acadvl, Acat1, Ackr3, Acta1, Acta2, Actn2, Afg3l2, Akr1a1, Akr1b1, Akt1, Akt2, Alas1, Alas2, Aldh6a1, Ankrd10, Ankrd13c, Apln, Araf, Arf4, Arf5, Atp5f1a, Atp5f1c,
Atp5mc1, Atp5mf, Atp5pb, Atp6v0b, Azi2, Babam2, Bag1, Bckdk, Bmal1, Bola3, Bsg, Btbd1, Btg2, C13h1orf115, C1h19orf81, Calm3, Canx, Cav1, Ccn2, Ccni, Cd74, Cdc5l, Cep19, Chchd3, Chmp5,
Chordc1, Chpt1, Ckm, Cltc, Coa5, Col4a1, Col4a5, Col6a1, Col6a3, Copb2, Coq10a, Coq3, Cox5a, Cox7a2l, Cox7b, Cox8b, Cryab, Cs, Csrp1, Csrp3, Ctnnal1, Cycs, Decr1, Dennd2b, Dennd5a,
Depp1, Dhrs1, Dhrs11, Dlat, Dnaaf9, Dnaja2, Dnpep, Dram2, Dstn, Dusp3, Dynll1, Eef2, Ehd2, Eln, Ephx2, Ets1, Ezr, Fabp4, Fam162a, Fam89b, Fblim1, Fhl1, Fhl2, Fkbp1a, Flna,
Fos, Fth1, G0s2, Gclm, Gja1, Golga7, Gpc1, Gstp1, Gypc, Habp4, Hacd1, Hadh, Hcfc1r1, Hibadh, Hopx, Hprt1, Hsbp1, Hspa8, Hspb8, Hspe1, Ibsp, Id3, Idh3a, Igfbp5, Inha,
Inpp5a, Isca1, Kcna2, Kcnt1, Kgd4, Kiaa1191, Kmt2b, Lamb1, Ldha, Ldhal1, Ldhb, Lix1l, LOC100910973, LOC685548, LOC690109, Ltbp4, Luc7l2, Lum, Mavs, Mdh2, Memo1, Mfge8, Micos10, Mpc1, Mrpl17,
Mrpl27, Mrpl28, Mrpl41, Mrpl42, Mrpl53, Mrps14, Mrps23, Mrps25, Mrps30, Mrps33, Mrps9, Mtmr6, Mtx2, Myadm, Mybpc3, Myl3, Ndfip1, Ndufa10l1, Ndufa5, Ndufb5, Ndufb8, Ndufs6, Ndufv2, Nexn, Nid2,
Nme2, Nrep, Nudt3, Nudt4, Ostf1, Oxa1l, Pabir1, Pacc1, Pacsin2, Pcbp1, Pcsk6, Pde4dip, Pdk1, Pdk2, Pdlim3, Pdrg1, Perp, Pgk1, Pitpnb, Pkdcc, Pklr, Pla2g5, Plat, Plk2, Pln,
Plpp7, Pls3, Plxnd1, Pmp22, Pnrc1, Postn, Ppif, Ppp1cc, Prdx1, Prdx2, Prkar1a, Prph, Tep1, Ptgis, Ptpn11, Pxdn, Rab11a, Rab5if, Raly, Ran, Rangrf, Rbbp7, Rbis, Rbm39, Rhoc,
Rhot1, Rnasek, Rnf10, Rnpep, Rpl10, Rpl23, Rpl29, Rps11, Rps6, Rpsa, Sdcbp, Sdf4, Sdhb, Sdhd, Sec31a, Selenof, Selenop, Serf2, Sert1, Shank3, Slc12a7, Slc35f5, Slc38a2, Smad5, Smim7,
Snrpb, Snx3, Sorbs1, Sox18, Sparc, Sparcl1, Spink8, Srsf11, Srsf5, St3gal5, Stmn1, Strn4, Sub1, Suclg1, Sypl1, Tagln, Tagln2, Tbca, Tcea3, Tfrc, Tigar, Tle5, Tm9sf2, Tmed2, Tmem126a,
Tmem14c, Tmem204, Tmem38a, Tmem41a, Tmem50b, Tnfsf12, Tnni3, Tomm20, Tpm1, Tpm4, Tppp3, Tsen15, Tspan12, Tspan3, Tuba1b, Tubb5, Txn1, Uba2, Ube2j2, Ucp2, Ugp2, Uqcrh, Vdac2, Vdac3, Vegfa,
Vegfb, Vim, Wls, Yaf2, Ywhag, Ywhah, Zfand6, Zfp36l1, Zfp638

Gene list: Pramoxine-526 mg/kg in Corn Oil-Rat-Heart-5d
